# clofazimine-5642

Organism: Homo sapiens
Source: Harmonizome dataset CMAP Signatures of Differentially Expressed Genes for Small Molecules
Set type: small molecule perturbation
Association: gene-small molecule associations by differential expression of gene following small molecule perturbation
Measurement: gene expression by microarray

Increased expression (99):
- ABCC9 (ATP binding cassette subfamily C member 9)
- ACP3 (acid phosphatase 3)
- ADAM12 (ADAM metallopeptidase domain 12)
- AHI1 (Abelson helper integration site 1)
- ALDH2 (aldehyde dehydrogenase 2 family member)
- ANG (angiogenin)
- APBB2 (amyloid beta precursor protein binding family B member 2)
- ATF7IP (activating transcription factor 7 interacting protein)
- BMP8A (bone morphogenetic protein 8a)
- CA1 (carbonic anhydrase 1)
- CAMSAP1 (calmodulin regulated spectrin associated protein 1)
- CARD14 (caspase recruitment domain family member 14)
- CDC42EP1 (CDC42 effector protein 1)
- CHAC1 (ChaC glutathione specific gamma-glutamylcyclotransferase 1)
- CRHR2 (corticotropin releasing hormone receptor 2)
- DGCR8 (DGCR8 microprocessor complex subunit)
- DOK2 (docking protein 2)
- DTX2 (deltex E3 ubiquitin ligase 2)
- DVL3 (dishevelled segment polarity protein 3)
- FCN2 (ficolin 2)
- GAS7 (growth arrest specific 7)
- GIMAP6 (GTPase, IMAP family member 6)
- GPR153 (G protein-coupled receptor 153)
- GRIA4 (glutamate ionotropic receptor AMPA type subunit 4)
- GSPT1 (G1 to S phase transition 1)
- HR (HR lysine demethylase and nuclear receptor corepressor)
- IDUA (alpha-L-iduronidase)
- IGF2BP3 (insulin like growth factor 2 mRNA binding protein 3)
- INPP4A (inositol polyphosphate-4-phosphatase type I A)
- KIR2DL1 (killer cell immunoglobulin like receptor, two Ig domains and long cytoplasmic tail 1)
- KRT20 (keratin 20)
- LAMP1 (lysosome associated membrane protein 1)
- LARP6 (La ribonucleoprotein 6, translational regulator)
- LGALS8 (galectin 8)
- LRCH4 (leucine rich repeats and calponin homology domain containing 4)
- LRRFIP1 (LRR binding FLII interacting protein 1)
- MAOB (monoamine oxidase B)
- MAP4K2 (mitogen-activated protein kinase kinase kinase kinase 2)
- MAPK10 (mitogen-activated protein kinase 10)
- MBD3 (methyl-CpG binding domain protein 3)
- MXD4 (MAX dimerization protein 4)
- MYO1D (myosin ID)
- N4BP2L2 (NEDD4 binding protein 2 like 2)
- N4BP3 (NEDD4 binding protein 3)
- NAB2 (NGFI-A binding protein 2)
- NBL1 (NBL1, DAN family BMP antagonist)
- NCR3 (natural cytotoxicity triggering receptor 3)
- NDOR1 (NADPH dependent diflavin oxidoreductase 1)
- NEK9 (NIMA related kinase 9)
- NOL12 (nucleolar protein 12)
- NR4A1 (nuclear receptor subfamily 4 group A member 1)
- NR4A2 (nuclear receptor subfamily 4 group A member 2)
- PALM (paralemmin)
- PBX2 (PBX homeobox 2)
- PCDH12 (protocadherin 12)
- PHF20L1 (PHD finger protein 20 like 1)
- PLA2G2A (phospholipase A2 group IIA)
- PLAU (plasminogen activator, urokinase)
- PLCD1 (phospholipase C delta 1)
- PLXDC1 (plexin domain containing 1)
- POPDC3 (popeye domain cAMP effector 3)
- PORCN (porcupine O-acyltransferase)
- PPARG (peroxisome proliferator activated receptor gamma)
- PRDM1 (PR/SET domain 1)
- PTGER3 (prostaglandin E receptor 3)
- PYY (peptide YY)
- RAP1GAP (RAP1 GTPase activating protein)
- RBFOX1 (RNA binding fox-1 homolog 1)
- RPL7 (ribosomal protein L7)
- RPS6KA6 (ribosomal protein S6 kinase A6)
- SCGB2A2 (secretoglobin family 2A member 2)
- SCUBE3 (signal peptide, CUB domain and EGF like domain containing 3)
- SDHD (succinate dehydrogenase complex subunit D)
- SERPINI2 (serpin family I member 2)
- SLC10A1 (solute carrier family 10 member 1)
- SLC1A3 (solute carrier family 1 member 3)
- SLC44A1 (solute carrier family 44 member 1)
- SLC7A11 (solute carrier family 7 member 11)
- SMG7-AS1 (SMG7 antisense RNA 1)
- SMR3A (submaxillary gland androgen regulated protein 3A)
- SNCA (synuclein alpha)
- SSX1 (SSX family member 1)
- STAC (SH3 and cysteine rich domain)
- STATH (statherin)
- STK11 (serine/threonine kinase 11)
- TGFB2 (transforming growth factor beta 2)
- TIMP3 (TIMP metallopeptidase inhibitor 3)
- TK2 (thymidine kinase 2)
- TLR2 (toll like receptor 2)
- TNC (tenascin C)
- TNFSF10 (TNF superfamily member 10)
- UBA7 (ubiquitin like modifier activating enzyme 7)
- VLDLR (very low density lipoprotein receptor)
- WHRN (whirlin)
- XAF1 (XIAP associated factor 1)
- XPNPEP1 (X-prolyl aminopeptidase 1)
- ZFP36L2 (ZFP36 like 2 zinc finger CCCH-type)
- ZMIZ2 (zinc finger MIZ-type containing 2)
- ZNF76 (zinc finger protein 76)

Decreased expression (99):
CTAGE1, CYP1A1, PYCR3, EPHX2, IGSF6, SLC2A8, MTHFS, H2BC11, COPG2IT1, EXTL3, SCML2, NALF1, CFAP44, DYRK3, HS3ST3A1, CNGB3, GMPR, PDE12, ADTRP, SAYSD1, SLC35C1, PDGFRL, HERC5, USP5, CLGN,
GNA15, NME5, GNG4, ZNF747, NLRX1, PRAMEF11, C8ORF60, RCBTB2, ZNF350, C14orf93, HSPA1L, HMHB1, CTSF, ZNF286A, HOXB2, SAG, NFKBIL1, CRIP1, EIF5A2, TRDMT1, IQCC, USP20, CXADR, BIRC7, RRH,
SULT4A1, GPR27, KANSL1L, SLC22A14, TAF15, DIXDC1, DEAF1, CLIC2, SLC5A5, ZNF204P, DNMT3A, ISL1, FAM110B, MRPL41, ZNF484, CD82, ZNF226, SLC12A5, PYHIN1, OR1D2, LOC390998, KCNK12, PCDHA5, SMARCD3, KCNN2,
ADAP2, HOXC4, YY2, SCN1B, EFNA3, TGFBR3, ZNF701, CCDC121, RNF121, CIDEC, CYP4F11, TXNIP, ZNF480, HAMP, ZNF750, CCP110, SLC3A1, PARP12, POM121L2, ZNF573, H2BC10, BET1L, ETV6, PRDM16
